GSE123401_3_v_0_palbociclib_mouse
Mus musculus (genes given as human orthologs), Harmonizome dataset RummaGEO Drug Perturbation Signatures

vavcre jak2+/+ cdk6 / replicate bone marrow lsk cells untreated vs vavcre jak2v617f cdk6+/+ palbociclib treated replicate bone marrow lsk cells (RummaGEO, )

Study: GSE123401
Link: https://rummageo.com/term-search?q=GSE123401
Set type: drug perturbation
Association: gene-drug perturbation associations by differential expression of gene following drug perturbation
Measurement: gene expression by RNA-seq

Increased expression (1):
- TK1 (thymidine kinase 1)
